Rnaseq Analysis Nr0B1 Lof GSE89569 1
Homo sapiens, Enrichr library RNAseq Automatic GEO Signatures Human

Study: GSE89569
Set type: genes differentially expressed between conditions of a GEO RNA-seq study

Up-regulated or higher (250):
ABCA8, ABL1, ACSS3, ADAM9, AGRN, ALDOC, ANGPTL4, ANK3, ANKH, APLP2, APP, ARL4D, ARLN, ARRDC4, ASB9, ASPH, ASS1, ATP6AP1, ATXN1, BNIP3, BNIP3L, BTG1, BTG2, C1S, CALCOCO1,
CALM1, CAMK2D, CCDC68, CCDC80, CCNG1, CD276, CD46, CD99, CD99L2, CDH13, CDKN1A, CDKN1B, CERCAM, CFH, CHL1, CHMP1B, CITED2, CKB, CLU, CNTN1, CNTNAP1, COBL, COL4A5, COL5A2, COLGALT1,
CPLX2, CPS1, CREG1, CRLF1, CRTAP, CTH, CTSD, CTSL, CTSZ, DCLK1, DDOST, DGKD, DLG2, DOC2B, DPYSL2, DUSP4, ECE1, EEF1A1, EEF2, EFNA1, EGF, EIF4B, ENO2, EPHA4, ESM1,
ETV1, ETV4, FADS2, FAM107B, FKBP8, FNDC3B, FOXC1, FURIN, G6PD, GAA, GABARAPL1, GALNT16, GASK1B, GBE1, GDF15, GJA5, GLCE, GM2A, GNAS, GNS, GPR107, GPR37, GPRIN3, GPX3, GREM2,
GRN, H1-2, HBP1, HINT3, HLA-A, HTRA1, HVCN1, IGBP1, IGF1R, IGF2R, IGFBP3, IL6R, ISG20, ITFG1, ITGA5, ITGB8, ITM2B, JUP, KCNE4, KDM4B, KDM5B, KHNYN, KIAA0319L, LAMA1, LAMC1,
LGALS3, LGALS3BP, LMAN2, LRATD2, LRP10, LXN, MARK4, MCAM, MDM2, MIMS2, MKNK2, MOAP1, MPZ, MXD4, MXI1, MYDGF, NCAM1, NCOA7, NCSTN, NOTCH3, NRCAM, NRIP1, NUCB1, NUCB2, OBSCN,
OLFML2A, OSMR, P3H2, P4HA1, P4HA2, P4HB, PAG1, PAM, PAPPA, PBXIP1, PCSK5, PDE4B, PDIA3, PDIA6, PDK1, PDK4, PGK1, PIGS, PIK3R1, PLBD2, PLD1, PLOD1, PLTP, PLXNB2, PRKAA2,
PRKAR1A, PSAP, PSD3, PXDN, QPCT, RAB3B, RAPGEF4, RFK, RIT1, RNASE4, RORA, RPN2, SCARA5, SCD, SCN9A, SECISBP2L, SELENBP1, SEMA3D, SEMA4B, SERINC1, SERINC3, SESN3, SEZ6L2, SH3BGRL, SHMT2,
SKAP2, SLC16A4, SLC16A6, SLC25A23, SLC2A13, SLC2A3, SLC35E2B, SLC38A2, SLC39A8, SLC40A1, SLC7A11, SLC7A2, SLFN5, SLITRK4, SMIM14, SMOC1, SMOX, SNRPN, SOX4, SPOCK1, SPP1, SPTSSA, SPX, SREBF2, SRGN,
SRPX, STC1, SVIL, TAPBP, TENT5A, TFPI, TGFBI, TIMP2, TM4SF1, TMEM100, TMEM144, TMEM59, TMSB4X, TNFAIP3, TOB1, TSPAN14, TSPAN8, TXNIP, USH1C, VLDLR, VPS13C, VWA5A, WBP2, XYLT1, ZMYND8

Down-regulated or lower (250):
PSMC3IP, TRIP13, SNCA, CCT5, DNAJB1, TRA2B, CHCHD3, SKA3, SEM1, PKMYT1, GDA, STRA13, DDX11, DHX9, SLC25A19, MCM10, TPX2, PPM1G, MCMBP, CEP55, SENP1, DIPK1A, PTDSS1, HNRNPAB, TUBB3,
GNPNAT1, CDK1, STK24, HMGN2, BCCIP, GALNT2, PEA15, KPNA2, HNRNPD, EXO1, RSRC2, PPIF, PSMG1, CDC20, BRIX1, PNO1, FOSL1, EIF5B, PPID, NTMT1, CCT3, LRRC59, MCM6, CKS1B, RRM2,
HNRNPM, SRSF7, EBNA1BP2, HNRNPDL, PDAP1, SFN, HSPA8, HMGB1, PPIP5K2, DPH2, KIF20B, STARD7, DKC1, SMC4, NOL6, ATAD2, MKI67, SF3B3, HSPA1A, CCN1, RP11-673C5.1, ATAD3A, ALDH3A1, GHITM, SRRT,
HSPE1, AMOTL2, TIMELESS, CDC42EP3, LOXL2, HNRNPA2B1, SSBP1, SET, ILF2, KRT18, CCT6A, ZWILCH, ACTB, CACYBP, MRTO4, ODC1, NPM1, TCOF1, RAP1B, SBDS, RCC1, FTSJ3, MLEC, UHRF1, ATAD3B,
DDX46, CSE1L, H2AZ1, TGOLN2, CIAO2A, DDX23, STIP1, USP1, SERPINB5, PSMD7, EIF5, ENDOD1, POLE3, CORO1C, HNRNPU, CDC6, HJURP, HNRNPH3, PTGES3, B4GALNT1, HNRNPC, MTHFD1, NUP54, PNP, GPS2,
AKT1, SSRP1, EPGN, KIF18B, EIF3J, CHORDC1, HSPH1, ZC3H15, USP39, GALNT1, MMP1, TNXB, KRT80, TUBB, NCEH1, NCAPH, SUDS3, TUBA1B, TUBB2A, NOP56, UTP4, NAE1, RPL22L1, DNAJC9, DHFR,
CCAR1, SLC29A1, SUPT16H, BRCA1, TXNRD1, NMT1, DNAJA1, HSP90AB1, IMMT, CCT2, TMX2, FARSB, CDCA5, HSP90AA1, CDCA7L, ADIPOR1, DOCK10, ALYREF, PSME3, CD44, C9orf78, XRCC2, TCP1, FOXM1, SMPD4,
TYMS, LARP4, TUBA1C, EXOSC9, RDX, SRSF2, CDCA7, SPDL1, KIF4A, CTPS1, DYNLL1, SEPTIN7, TOMM40, MEST, DDX39A, ARHGAP11A, SNRPD1, DNAJC2, SETD7, SERBP1, NOLC1, ISG20L2, MYBL2, RANBP1, PNPT1,
SRXN1, CCNB1, ANLN, FSTL3, SDC1, PTMA, BUB1, TRAPPC4, WDR43, NUCLEOLIN, RRP9, IDH3A, CRLS1, ZWINT, FKBP4, HSPA1B, PRPF4, TIMM17A, NOP58, BCL2L13, UBASH3B, CALU, DDX21, SMC2, NUP188,
TPM3, RCC2, TNFRSF12A, XRCC5, CHTF8, MCM4, NASP, SUMO3, SRSF1, PA2G4, AHSA1, SMC3, GPATCH4, UNG, NR0B1, TUBB4B, CDK2, ERCC6L, TTC4, ATP5MC3, CCDC86, ID3, PCNA, SERPINB8, CPSF3
